Organism: Homo sapiens
Source: Enrichr library LINCS L1000 Chem Pert
Set type: genes differentially expressed after treatment with a drug or compound
Resource: https://clue.io/

Up-regulated or higher (25):
- APOOL (apolipoprotein O like)
- CLEC7A (C-type lectin domain containing 7A)
- AOX1 (aldehyde oxidase 1)
- HES1 (hes family bHLH transcription factor 1)
- DPT (dermatopontin)
- DDX27 (DEAD-box helicase 27)
- APOA1 (apolipoprotein A1)
- ATP6V0E1 (ATPase H+ transporting V0 subunit e1)
- NALF2 (NALCN channel auxiliary factor 2)
- ADK (adenosine kinase)
- CTTN (cortactin)
- ERGIC3 (ERGIC and golgi 3)
- NMT1 (N-myristoyltransferase 1)
- TRPM3 (transient receptor potential cation channel subfamily M member 3)
- OLFML2B (olfactomedin like 2B)
- KRT38 (keratin 38)
- LMF2 (lipase maturation factor 2)
- ERLIN1 (ER lipid raft associated 1)
- CDHR1 (cadherin related family member 1)
- HGD (homogentisate 1,2-dioxygenase)
- EIF5A (eukaryotic translation initiation factor 5A)
- IFNW1 (interferon omega 1)
- EIF5B (eukaryotic translation initiation factor 5B)
- HDGFL3 (HDGF like 3)
- GYS1 (glycogen synthase 1)

Down-regulated or lower (48):
CEP170, ADAM17, DHRS12, NBR1, CDC14B, ARIH1, COL19A1, ASAP2, ZNF83, EDA, CEP85, ADH5, KCTD5, GPR22, DRAM1, CCHCR1, CLDN7, FRMPD1, TEX41, NOLC1, ENPP1, RNMT, CCND2, MAP2K2, APOC1,
ANK3, ATG3, CARMIL1, NOTCH1, MT1G, MTMR7, HADHB, TOR1A, ULK2, GADD45B, CETN2, ACSBG1, DNAI2, PLCE1, CACNB1, EP400, CELSR3, NCR3, RBM48, ZNF821, CAPG, HEMK1, MEIS3P1

Gene set: CPC004 HA1E 24H-apigenin triacetate-10.0
